Lix1L Stabilization Ccl20 Fibrosis GSE133121 1
Homo sapiens, Enrichr library RNAseq Automatic GEO Signatures Human

Study: GSE133121
Set type: genes differentially expressed between conditions of a GEO RNA-seq study

Up-regulated or higher (250):
ABCC5, AC008522.1, ACVR2B, ADAM19, ADAR, AGAP1, AGO2, AGPAT3, AJAP1, AKIRIN1, AL109923.1, ALCAM, ANAPC1, ANKIB1, ANKRD52, ANO4, ARHGAP31, ASAP2, ATXN1L, ATXN7L3B, BBX, BIVM-ERCC5, BPTF, BRWD3, BTBD3,
BZW1P2, CAPN2, CCDC9B, CCN3, CCND1, CDC42BPB, CDK12, CEMIP2, CFAP97, CHST2, CNOT6, CNOT7, COMMD2, COX10, CRK, CRYBG3, CSDE1, CTD-2331H12.8, CUL5, CYP51A1, DAAM1, DCAF7, DCP1A, DICER1, DNAJC13,
DOCK10, DOCK9, DOK3, DPP8, DPY19L2P2, EARS2, EFCAB14, EFR3A, EHD1, EIF2AK2, EIF4EBP2, EIF5, EIF5A2, ENTPD7, ERCC6, FAM120A, FAM217B, FAM91A1, FBN1, FHIP2A, FMNL2, FNDC3A, FRS2, FYTTD1, GBP3,
GCC2, GIT2, GLYR1, GNA12, GNG12, GNPTAB, GOLGA4, GPATCH2L, GPR180, GTF2I, GUCD1, H3P6, HCFC1, HECTD1, HMGA2, HSPH1, HTATSF1P2, IDE, IFFO2, IFI44L, IFIT1, IFIT5, INPP5A, IPO11, ITGA6,
ITSN1, JARID2, JRK, KANK1, KIAA1143, KIF13A, KIF1B, KIF3B, KIF5B, KLHL21, LAMA1, LGR4, LRP8, LRRC37A16P, LRRC58, MAP4K4, MAPKAP1, MAPKAPK3, MICB, MIGA1, MKNK2, MNMIP1, MT1E, MTF1, MYD88,
MYEOV, MYLK, NAV3, NCKAP1, NEDD4, NEK4, NETO2, NFATC2, NKTR, NOP9, NSF, NT5E, OAS2, OPA1, OR2C3, OSTCP1, PALM2AKAP2, PALS1, PANK3, PARP14, PBRM1, PCGF5, PHACTR4, PIKFYVE, PLEKHA7,
PLEKHB2, PLEKHM1, PLXNA4, PNRC2, POLR1A, POU2F2, PPIF, PPIP5K2, PPP2R3A, PREX1, PTPN4, RAB5B, RALGPS2, RGPD8, RGS7BP, RLIM, RNASEL, RNF38, RNMT, RP11-123K3.4, RP11-244H3.4, RP11-438J1.1, RP11-599B13.6, RP2, RRP1B,
RTL6, SAMD9, SAMHD1, SATB2, SEC24A, SEMA3D, SERPINB7, SH3D19, SH3TC2, SIKE1, SKI, SKP2, SLC16A2, SLC35D2, SLC36A1, SLMAP, SMCR8, SMURF2, SNRNP48, SNX30, SP110, SPATS2L, SPCS3, SPON1, SRCAP,
SRXN1, SSH2, STARD4, STAT1, STK40, SZRD1, TASOR, TBC1D9B, TBCEL, TBX20, TEX2, TFDP1, TGFBR2, TIMP3, TLR4, TNRC6B, TPRG1L, TRIM14, TRIM25, TRIP11, TRMT2B, TSLIG3A, TTC3, TUT7, TWF1,
UBASH3B, UBE4A, UBE4B, UBFD1, UBN1, UBN2, UBR3, UNC13B, USP12, USP18, UTP20, VPS41, WASH5P, WDFY2, WDR81, XKR8, ZC3HAV1, ZCCHC2, ZCCHC3, ZFP91, ZNF267, ZNF28, ZNF354C, ZNF510, ZNF708

Down-regulated or lower (250):
ABHD14A, AC110615.1, ACAD11, ACTA2, ACTC1, ACY1, ADAMTSL4, ADM, AGT, AGTRAP, AIG1, AKR1A1, AKR1B1, APLP1, APOE, ARF5, ARL6IP6, ASF1B, ASPHD1, ASS1, ATRAID, BAX, BCAM, BCL3, BEST1,
BGN, BRSK1, BTBD8, C1QL4, C2, CACNB1, CACNG6, CADM3, CCL2, CCL20, CCN1, CCR10, CDCA7, CDRT4, CDT1, CENPH, CERKL, CGREF1, CIRBP, CLDN11, CLUL1, CMAS, CNPY3, COL6A2, COXFA4L3,
CPE, CPT1C, CRIP2, CSRP2, CTD-2192J16.22, CTSH, CXCL1, CXCL2, CXCL6, CXCL8, CXCR5, CYBA, DACT1, DDB2, DDIT4, DHRS13, DHRS3, DRAP1, DSN1, DUSP1, DUSP15, DUT, DYNLT2B, EBF4, EEF1A2,
EFEMP1, EFEMP2, EGR1, EMC9, FAIM2, FANCL, FBF1, FBLN7, FCGRT, FEZ1, FLOT1, FOS, FOSB, FSD1, GALNT12, GAMT, GDF15, GLDC, GLIPR2, GLT8D2, GLYAT, GMFG, GSTA4, H1-10, H1-2,
H2AC19, H2AJ, HACL2, HCFC1R1, HES7, HLX, HMGB1, HMGB2, HMSD, HPRT1, ICAM1, ICAM2, IER3, IGFBP3, IGFBP6, IGFBP7, INAFM1, JAM2, JUN, KLF2, LAMA3, LHPP, LIMD2, LIX1L, MACROD1,
MAP1LC3A, MAP2, MAP3K10, MDK, MELTF, MERTK, METRNL, MMD, MMP19, MSANTD3-TMEFF1, MSTN, MT-ATP6, MT-CO1, MT-CO2, MT-CO3, MT-ND4, MTRNR2L1, MTRNR2L11, MTRNR2L12, MTRNR2L6, MTRNR2L8, NAALADL1, NAGLU, NDC80, NDUFB8,
NEIL3, NFIB, NFIL3, NFKB2, NFKBIA, NPAS1, NRGN, NRM, NRP2, NTF3, OLR1, ORMDL2, OXLD1, PAQR4, PAQR8, PAXX, PCNA, PIM1, PIP4K2A, PIPOX, PLEKHH3, PLTP, PNMA2, PNPLA2, PODN,
PPDPF, PPP1R35, PPP4R4, PRAF2, PRDX2, PRPH, PTP4A3, RARRES1, RARRES2, RCN3, RDH14, RELB, RFC2, RFNG, RIPOR2, RNASEH2A, RNF215, ROBO3, ROR2, RP11-1212A22.4, RP11-1280N14.3, RP11-298I3.5, RP11-514P8.6, RP11-673C5.1, RP11-75L1.2,
RPL10, RRAS, SCARF2, SELENOM, SH3BP2, SHC2, SIL1, SLC2A4RG, SLC67A1, SLCO2A1, SNRPA, SOD3, SRPX, STAR, STARD10, STEAP1, STON1, STON2, STRA6, TAFAZZIN, TCEAL3, TCEAL5, TCIM, THBS3, THOC6,
TK1, TMEFF1, TMEM187, TMEM200B, TMEM205, TMEM54, TMEM59L, TMEM9, TNFAIP6, TNFRSF6B, TOP6BL, TP53I13, TPST1, TRPM4, TXNIP, UBE2C, UQCC2, VANGL2, VCAM1, VPS37D, VTN, WBP1, ZACN, ZDHHC24, ZNF608
